Gene list: BRD-K23617623
Species: Homo sapiens
Database: Harmonizome dataset LINCS L1000 CMAP Chemical Perturbation Consensus Signatures
Set type: small molecule perturbation
Association: gene-small molecule associations by differential expression of gene following small molecule perturbation
Measurement: gene expression by L1000 assay

Increased expression (158):
ETFA PRELID3B DSTN SLC25A32 POLR2K SRP9 DNAJA2 SELENOF SGCE SLC12A5 ADSS2 CCNC CALD1 AZIN1 SEC23A NEK7 SNRPB2 THBS1 BZW2 ACP1 LYPLA1 BET1L CNIH4 ACTR2 ID2
HSBP1 RAB1A CNIH1 RIOX2 RAP1A UBE2E1 EPB41L4B TMED10 MRPL13 DSG2 MSR1 SCN2A CRCP GGH SPTSSA CEPT1 TMEM230 TRA2A NTSR1 EIF3M RMDN1 LDHA DDA1 GFUS MYL12B
IBSP PLK3 PRSS3 CTNNB1 CHMP5 TAF9 ATP5PB CTNNAL1 UBE2K AP3S1 MMP11 RSL24D1 NAA35 IDH3A RNF19A CORO1C TPM4 AP1S1 ATP5MC3 MAPT MCTS1 PSMA5 ADK SLC50A1 GAP43
NTAQ1 B3GNT3 DPM1 ELOC PAK6 PSMG1 ZC3H15 SSBP1 DCAF6 NT5C3A TAGLN2 TACR2 H2AZ2 UBE2E3 AMZ2 ARPC5 HNRNPK PAICS TRAM1 OLR1 AKAP1 ART3 SDC2 HSPE1 CAPZA2
HIGD1A CYRIB MBD2 PLIN1 SRP72 PPP1CB SNX5 NRAS MATR3 AKAP11 NDST3 MED28 COX5A MAPKAPK3 SRSF10 DDT EPPK1 FKBP5 LYRM2 UBR5 ALPP HDGFL3 CNBP SDHB BCAS2
EMC8 BPNT2 CACNB4 MRPS28 HPRT1 ATP5F1C ERH DEF8 GNAI3 KCNA2 AK4 C1QBP CAV1 FHL1 CETN3 GUK1 SNRPG SMAD4 DMAC2L ELAC1 RIDA ENY2 CHMP2B ID3 CAMK2A
SELENOT MRPS10 ZNF669 MRPL19 CGRRF1 ACTR10 CRIPT SH3TC1

Decreased expression (200):
RBM6, PGAP3, EXOSC10, DHX8, DCAF1, RBM10, CEP164, BMS1, COX15, ARMH3, CTCF, TRIM68, DDX23, MYG1, ACTR1A, CCDC25, NBAS, CHD8, ERCC5, UBA7, DPF2, NUDCD3, FBXW4, EZH1, PI4KB,
TNKS, ESR1, GON4L, BSCL2, FANCG, SMARCD1, TFCP2, TMEM39B, PARP12, PPBP, HNRNPA1, KLRK1, SELP, CHMP7, GOLGA1, SERPINB4, KLRF1, PIK3CB, FZD10, TBX3, ADD1, CCL5, CD247, SF3A3, ITK,
TMBIM6, ICMT, COPZ1, SERPINB6, FASLG, LRCH3, MAST4, TAF5, FSCN1, PF4, KLHL22, SIK3, SKIC2, FAXDC2, SAFB, HPS1, RERE, BTG2-DT, HARS2, PSMD3, SETD2, VPS41, PIAS4, ANAPC5, XYLT2,
SEMA4C, DGLUCY, USP47, ESYT1, ARHGEF7, INTS9, PIGG, CDK13, POU6F1, ZBTB17, VPS35L, TARP, BTN3A1, WARS1, PAX8, TXLNA, DHX16, RRP8, ZC3HAV1, HMCES, SEC16A, UBE2L3, WAPL, NME3, NPVF,
ECHDC2, MDC1, PRKX, LUZP1, ZSCAN18, RIPK1, NMBR, ARFGAP2, KLC1, SAMM50, HGSNAT, KLRD1, AGO1, CRTAC1, GAK, RABEP2, PIM2, SLC61A1, XCL1, JADE1, PRKAB1, UBR4, PIK3R4, IL6, TRIM8,
P3H1, GSTK1, ST7, TXK, PAPOLG, CCR2, TUBB1, GZMA, CXCL6, NFS1, BRD8, EGFL6, SYNRG, VWA5A, SMARCAL1, MUL1, GALNT11, SUOX, ABL1, GTF2E2, ABCD4, HOMER2, TAP1, CDK19, TM9SF3,
PHIP, DROSHA, TNFSF10, ZNF148, IL7R, ABI3BP, CNOT1, NALF2, TMEM41B, RNF187, BTN3A3, LDLRAP1, KAT7, DNTTIP2, MTOR, PF4V1, PLEKHA5, SETD1B, SLTM, C6orf47, SF3B3, IFT122, FAM193A, DHX30, PLXND1,
GTF3C1, DRICH1, LAX1, MEPCE, SEC24C, C2orf42, ZCCHC8, NUP98, IQCH, SERPINB3, SV2C, KIFBP, DYNC1LI2, TNPO3, ZNF609, SRRT, DCTN5, AMT, ZNF264, NELFA, ZNF34, DNAI2, ZNF592, HMGN3, HTT
